Organism: Rattus norvegicus
Source: Enrichr library TG GATES 2020
Set type: genes differentially expressed in rat or human cells and tissues after a compound
Resource: https://toxico.nibiohn.go.jp/english/

Genes (81):
Islr, Col3a1, Zdhhc2, S100g, Aqp9, Ednra, Cela1, Erg28, Serpina6, Ptprs, Elovl2, Slc13a4, Acat2, Gulo, Ccnl2, Alcam, Cyp8b1, Cyp3a9, Cyp51, Mmd2, Ugt2a1, Sqle, Aldh1b1, Gas6, Dipk2a,
Adora2b, Ccl21, Hes6, Fads3, Amacr, Mocos, Cyp3a23-3a1, Nt5e, Abcg8, Rbp7, Isyna1, Hmgcs1, Cyp4a8, G0s2, Fmo1, Osbpl3, Echdc1, Acot2, Lpl, Pabpn1, Hycc2, Abhd2, Dao, Rbm39, Hnrnpu,
Tom1l2, LOC501038, LOC102554026, Sult2a6, Hsd17b7, LOC100912093, Sds, Akr7a3, Reep6, Anpep, Fads1, Nfat5, Zfc3h1, Sv2b, Cxcl13, Idi1, Gstp3, Prpf39, Pparg, Orm1, Mid1ip1, Slc16a12, Hsd17b2, Meox2, Ccnd1,
Gpt, LOC102555400, Fads2, Esm1, Plekhb1, Msmo1

Set: 3d MTS
